BICRA
Homo sapiens, CM4AI KOLF21J CRISPRi Gene Perturbation Atlas, Harmonizome

Up-regulated genes (212):
TAF6L, CNOT1, TPPP2, TBC1D28, MRLN, LHX9, GARIN6, S100A7, PPM1J, CNTF, PPP3CC, TMEM72, KNTC1, CSNK2A3, ZNF835, FCER1G, SOX8, C11orf97, CFHR5, KRT17, VSIR, TPRX1, BMP5, DAND5, ZNF320,
CELF6, CARD9, PLEK2, RXFP2, HSPB9, APOBEC3H, GPRC5D, ZIC4, EDDM3A, SYF2, ASCL3, LOC114841035, STK40, TAS2R42, XAF1, HIC1, AGXT2, SBSN, GPAT2, LHFPL7, HS6ST2, CCDC88C, PF4V1, ELP3, FAM131C,
GOLGA6L4, MAGEA4, PCDHGB2, STING1, GALNT15, ELN, CHRNB2, KLK15, MIF4GD, TXLNB, TMPPE, ZNF580, LOC107986837, PLAAT4, OOSP4B, PRR4, UBE2L5, EXTL1, OLIG3, CCDC172, CD80, RGS21, GLRA3, ITGB3, PTPN7,
OR11G2, CDH5, C1GALT1C1L, ADH1A, WFDC1, NR3C1, CCDC190, NDUFS1, CYP2A13, OR56B2, CCR3, PRDM6, UCP3, AQP1, MSANTD4, FAM240B, B3GNT8, WNT16, TRIP11, TGM3, CCR8, MSLN, MRPL14, LY96, SPATA25,
CLDN2, TNFRSF19, CFHR4, STMND1, HHEX, AGAP2, TBC1D21, MTHFS, CPA5, MAB21L1, CEBPE, ARAP2, MDH2, KLF1, MLC1, FOXR1, TYRO3, MYPN, DUOX2, CCDC9B, TG, GAS2L2, SLC11A2, LSM14B, H2BC3,
MAGEA12, OR4D9, FCMR, NPPC, DIAPH2, TTC9C, C1orf185, BTBD16, ALDH6A1, FBXO25, CSRP3, SULT2A1, AQP9, TM4SF1, MUCL1, NOTUM, STON1, NUTM2F, ITPRID1, GJA3, TRMT10C, H3-5, DNASE1L2, TYR, MS4A3,
CD79A, ANKRD55, ANGPTL5, AADACL4, PGR, UCP1, ZNF341, OLAH, ORM2, MS4A4E, KLHL35, VN1R1, ACKR1, OR52N4, ITGB4, ABHD13, RLN3, ACSM3, SPINK9, NFKBIB, CHRFAM7A, FHIP1A, LRRC14B, EBAG9, VTN,
SERF1B, GPR156, LDHB, HEATR6, C1QL4, TRABD2B, MPL, FAM9C, S100B, TMEM92, BTBD19, THSD1, C17orf58, DTL, NSL1, GALNT12, DOK7, OR13C4, FGB, LRRC39, CHRNA6, FUS, SDR9C7, FGF16, CATIP,
SH2D7, GYPB, GPR34, ASIC1, AKNAD1, AMER2, SPATA22, TMPRSS11F, KNG1, DEFB134, OR2L2, COL20A1
